# Cell-Mediated Cytotoxicity Cytostatic Drug GSE110397 1

Organism: Mus musculus
Source: Enrichr library RNAseq Automatic GEO Signatures Mouse
Set type: genes differentially expressed between conditions of a GEO RNA-seq study

Up-regulated or higher (250):
Hook3, Afdn, Mgst3, Samd9l, G3bp2, Zkscan3, Pmepa1, Ptprm, Clcn4, Tm9sf2, S100a1, Tcea1-ps1, Tmod3, Ptpn4, Pex2, Luzp1, Areg, Marveld2, Plpp1, Ccnd3, Zhx1, Zfp658, Gm12291, Crem, Kazald1,
Mamdc2, Top2b, Tmx3, Ces2c, Rps6ka3, Zfp397, Ranbp2, Sike1, Zfp874a, Pnpla8, Zfp87, Cd300lg, Pkd1, Ncoa1, Spn, Arhgap31, Arrdc3, Ehbp1, Rock2, Zfp748, Dnajc28, Rhoq, Myo9a, Erc1, Cxcr6,
Pcyox1, Cd2, Snap29, Itga1, Gvin4, Cdc50a, Il13ra1, Pacsin1, Gm16329, Trat1, Emcn, Flt1, RP23-145I16.3, Afap1l1, Atp13a3, Washc4, Snx14, Prickle2, Clec16a, Rdx, Klrg2, Creb3l2, Pde3b, Zscan26, Pde4dip,
Mycbp2, Cib2, Lepr, Scn7a, Pcyt1a, Antxr2, Tnfsf4, Zdhhc15, Eola1, Gvin2, Uhmk1, Pparg, Lrrfip1, Cxcl12, Cish, Ttc17, Rxra, Sec14l2, Gvin1, Naaa, Clec1a, Myo6, Pdia3, Aqr, Parm1,
Tmem100, Tmem165, Sgtb, Btaf1, Tspyl4, Tmppe, P4ha1, Asb13, Fpr1, Fbxo28, Bmp6, Snx6, Gal, Abcg1, Plxdc1, Rnf34, Golga4, Nek1, Cyth3, Gnptab, Mgat2, Shprh, Atm, Kifbp, Slc26a2,
Zbtb4, Gata2, Crot, Slc41a2, Gzmc, Tgfbr1, Rmnd5a, Mrm1, Zfp729a, Calcrl, Kdr, Sema3c, Tbc1d4, Tmem64, Tppp, Hmcn1, Zbtb1, Zfp418, Far1, Golph3l, Sema6d, Enpp4, Hemgn, Crebl2, Ccpg1,
Dip2b, Scd1, L3mbtl3, Dennd2b, Ppp1r3b, S1pr5, Zfp1009, Fibcd1, Psme4, Ptges3-ps, Gpr155, Atp2b1, Fasl, Kcnj8, Zfp719, Lmbrd1, Acvrl1, Zfp105, Mfap3l, Atp2c1, Hycc1, Deptor, Stxbp3, Ptpn12, Napepld,
Zbtb9, Ccng1, Jmy, Il21r, Cyld, Zfp874b, Amigo2, Pon2, Cebpg, Epcam, Ranbp6, Tgs1, Slc39a2, P2ry10, Igtp, Fpgt, Enpp5, Gmpr, Tie1, Tppp3, Arhgap12, Tinf2, Cyp2ab1, Gpr183, Eprs1,
Ripk2, RP24-462N24.2, Hr, Abca1, Pced1a, Ccnc, Smug1, Cdh22, Scimp, Dgat2, Zfp809, Acer2, Ahctf1, Slc9d1, Gpr171, Ttpal, Enc1, Prkar2a, Aggf1, Ccnyl1, Cbx8, Ca4, Megf9, Il4ra, Ptprb,
Irgm2, Hsp90b1, Gm20716, Swap70, Cyyr1, Sh3bp5, Pole4, Pcgf6, Tgoln1, Fcrl6, Bmpr2, Adgrf5, Tgtp2, Trim65, Fbxo21, Shank3, Banp, Cep170, Slc6a4, Podxl, Efcab14, Sla2, Zfp664, Pros1, Il6st

Down-regulated or lower (250):
Adam8, Alyref, Ankle1, Anln, Arhgap11a, Arhgap19, Arhgap33, Arhgef39, Asf1b, Aspm, Atf4, Rad54l, Aurka, Aurkb, Bard1, Bbc3, Bhlhe40, Birc5, Brip1, Bub1, Bub1b, Ccl3, Ccl4, Ccl9, Ccna2,
Ccnb1, Ccnb2, Ccnf, Ccrl2, Cd300lf, Cdc20, Cdc25b, Cdc25c, Cdc6, Cdca2, Cdca3, Cdca5, Cdca8, Cdk1, Cdkn2c, Cdkn2d, Cdt1, Cenpe, Cenpf, Cenph, Cenpi, Cenpm, Cenpn, Cep55, Cep85,
Cfh, Chtf18, Cip2a, Ckap2, Ckap2l, Ckap4, Cks1b, Cks2, Clec4d, Clspn, Cmtm7, Colec12, Cpne2, Csrnp1, Cxcl14, Cxcl2, Depdc1a, Depdc1b, Dgkz, Cit, Diaph3, Dlgap5, Dnajb13, Dtl, E2f2,
E2f7, E2f8, Ect2, Egr1, Eml3, Emp1, Esco2, Espl1, Fads1, Fanca, Fancd2, Fanci, Fbrs, Fdft1, Foxm1, Gm13237, Gm15428, Gm28374, Gm5148, Gmfg, Gpsm2, Gpx3, Gtse1, H1f0, H2-Eb1,
H2-Q10, H2ax, H2az1, H3f3b, Hes1, Hmga1, Hmgb2, Hmgb3, Hmmr, Hpse, Ifng, Il33, Incenp, Iqgap3, Jun, Junb, Jund, Kcnc1, Kif11, Kif14, Kif15, Kif18b, Kif20a, Kif20b, Kif22,
Kif23, Kif2c, Kif4, Kifc1, Klf2, Klf6, Knl1, Knstrn, Kntc1, Kpna2, Lilrb4b, Mad2l1, Mafb, Mafg, Map4k1, Mastl, Mcm10, Melk, Miga1, Mis18bp1, Mki67, Mta1, Mxd3, Mybl2, Ncapd2,
Ncapg, Ncapg2, Ncaph, Neil3, Nek2, Nfkbia, Nfkbid, Nfkbiz, Myc, Nr4a1, Nrarp, Nsl1, Nuf2, Nusap1, Parpbp, Pbk, Pclaf, Pgk1, Pid1, Pif1, Pim1, Pim3, Pimreg, Piwil2, Pkmyt1,
Pla2g7, Plekhg2, Plekho1, Plk1, Plk3, Ppp1r15a, Prc1, Prdm1, Prr11, Psat1, Psrc1, Ptger4, Rab20, Racgap1, Rad51ap1, Raet1d, Rcc1, Rgs1, Rhob, Rhov, Zfp36, RP23-220F20.2, RP24-560O24.2, Rpl12, Rpl41,
Rps16, Rpsa-ps10, Rrm1, Rrm2, Sat1, Sdc4, Serhl, Serpinb9b, Sgo1, Sgo2a, Shcbp1, Ska1, Slc11a1, Slc36a2, Slc7a11, Spag5, Spc24, Spc25, Spdl1, Stil, Stmn1, Sys1, Tacc3, Tagap, Tcf19,
Tedc1, Ticrr, Tifa, Tk1, Tmpo, Top2a, Tpcn2, Tpx2, Traip, Trim8, Troap, Tspoap1, Ttk, Ttyh3, Tuba1b, Tuba1c, Tubb5, Ube2c, Ube2s, Uhrf1, Rad51, Zfp367, Zfp36l1, Zfp36l2, Zwilch

Study: GSE110397
